Organism: Homo sapiens
Source: Enrichr library LINCS L1000 Chem Pert
Set type: genes differentially expressed after treatment with a drug or compound
Resource: https://clue.io/

Up-regulated or higher (15):
- ASIC2 (acid sensing ion channel subunit 2)
- CDK10 (cyclin dependent kinase 10)
- AGRN (agrin)
- ICMT (isoprenylcysteine carboxyl methyltransferase)
- CCND2 (cyclin D2)
- ENTPD6 (ectonucleoside triphosphate diphosphohydrolase 6)
- MPC2 (mitochondrial pyruvate carrier 2)
- CRYZ (crystallin zeta)
- CEP164 (centrosomal protein 164)
- HNRNPH2 (heterogeneous nuclear ribonucleoprotein H2)
- ATP2B2 (ATPase plasma membrane Ca2+ transporting 2)
- ECEL1 (endothelin converting enzyme like 1)
- CD320 (CD320 molecule)
- SLC25A46 (solute carrier family 25 member 46)
- MAN2B1 (mannosidase alpha class 2B member 1)

Down-regulated or lower (8):
BAHCC1 HLTF KRT6A HNRNPH3 PCNA APOC4 DTX2 COL4A3

Gene list: CPC005 VCAP 24H-leucine enkephalin-10.0
